LJP005 MCF10A 24H-erlotinib-0.37
Homo sapiens, Enrichr library LINCS L1000 Chem Pert

Set type: genes differentially expressed after treatment with a drug or compound
Resource: https://clue.io/

Up-regulated or higher (89):
- PDGFD (platelet derived growth factor D)
- FGG (fibrinogen gamma chain)
- NEDD9 (neural precursor cell expressed, developmentally down-regulated 9)
- TMEM134 (transmembrane protein 134)
- CDC50B (cell division cycle 50 P4-ATPase accessory subunit B)
- PENK (proenkephalin)
- ALDH1A1 (aldehyde dehydrogenase 1 family member A1)
- FXYD3 (FXYD domain containing ion transport regulator 3)
- MEIS1 (Meis homeobox 1)
- SPRR1B (small proline rich protein 1B)
- ID2 (inhibitor of DNA binding 2)
- CFB (complement factor B)
- S100A8 (S100 calcium binding protein A8)
- LUM (lumican)
- SERPINB2 (serpin family B member 2)
- MFAP5 (microfibril associated protein 5)
- CEACAM5 (CEA cell adhesion molecule 5)
- TRIM29 (tripartite motif containing 29)
- RETREG1 (reticulophagy regulator 1)
- FILIP1L (filamin A interacting protein 1 like)
- CES1 (carboxylesterase 1)
- CYP4B1 (cytochrome P450 family 4 subfamily B member 1)
- SPINK1 (serine peptidase inhibitor Kazal type 1)
- MXRA5 (matrix remodeling associated 5)
- BTG2 (BTG anti-proliferation factor 2)
- S100A4 (S100 calcium binding protein A4)
- SH3YL1 (SH3 and SYLF domain containing 1)
- LMO2 (LIM domain only 2)
- FBLN1 (fibulin 1)
- FOLR1 (folate receptor alpha)
- PI3 (peptidase inhibitor 3)
- PRR15L (proline rich 15 like)
- KRT6A (keratin 6A)
- PPL (periplakin)
- ADM (adrenomedullin)
- AKR1C2 (aldo-keto reductase family 1 member C2)
- SYNE2 (spectrin repeat containing nuclear envelope protein 2)
- SYBU (syntabulin)
- KRT19 (keratin 19)
- SCGB1A1 (secretoglobin family 1A member 1)
- SPINT1 (serine peptidase inhibitor, Kunitz type 1)
- MUC1 (mucin 1, cell surface associated)
- LTBP1 (latent transforming growth factor beta binding protein 1)
- AKR1C3 (aldo-keto reductase family 1 member C3)
- NRN1 (neuritin 1)
- KRT13 (keratin 13)
- ELF3 (E74 like ETS transcription factor 3)
- MME (membrane metalloendopeptidase)
- TRIM22 (tripartite motif containing 22)
- GPNMB (glycoprotein nmb)
- AQP3 (aquaporin 3 (Gill blood group))
- HBB (hemoglobin subunit beta)
- CTSD (cathepsin D)
- TXNIP (thioredoxin interacting protein)
- CFD (complement factor D)
- DEPTOR (DEP domain containing MTOR interacting protein)
- GLUL (glutamate-ammonia ligase)
- WFDC2 (WAP four-disulfide core domain 2)
- ZBTB16 (zinc finger and BTB domain containing 16)
- SULF1 (sulfatase 1)
- NDRG1 (N-myc downstream regulated 1)
- ABHD4 (abhydrolase domain containing 4, N-acyl phospholipase B)
- SERPINF1 (serpin family F member 1)
- BBS1 (Bardet-Biedl syndrome 1)
- ADAMTS1 (ADAM metallopeptidase with thrombospondin type 1 motif 1)
- SPRR3 (small proline rich protein 3)
- ADIRF (adipogenesis regulatory factor)
- BTG1 (BTG anti-proliferation factor 1)
- IFI27 (interferon alpha inducible protein 27)
- LOX (lysyl oxidase)
- STS (steroid sulfatase)
- DCN (decorin)
- AKR1C1 (aldo-keto reductase family 1 member C1)
- ITGBL1 (integrin subunit beta like 1)
- RARRES1 (retinoic acid receptor responder 1)
- ASS1 (argininosuccinate synthase 1)
- VPS51 (VPS51 subunit of GARP complex)
- IFITM1 (interferon induced transmembrane protein 1)
- CSTA (cystatin A)
- COL6A3 (collagen type VI alpha 3 chain)
- SPATA20 (spermatogenesis associated 20)
- KLHL24 (kelch like family member 24)
- CAPN1 (calpain 1)
- TSC22D3 (TSC22 domain family member 3)
- COBLL1 (cordon-bleu WH2 repeat protein like 1)
- TMT1A (thiol methyltransferase 1A)
- MFAP4 (microfibril associated protein 4)
- ACKR3 (atypical chemokine receptor 3)
- SPRR1A (small proline rich protein 1A)

Down-regulated or lower (64):
- ANP32E (acidic nuclear phosphoprotein 32 family member E)
- APMAP (adipocyte plasma membrane associated protein)
- ARG1 (arginase 1)
- ASPM (assembly factor for spindle microtubules)
- ATP1B1 (ATPase Na+/K+ transporting subunit beta 1)
- AURKA (aurora kinase A)
- AURKB (aurora kinase B)
- AZGP1 (alpha-2-glycoprotein 1, zinc-binding)
- BIRC5 (baculoviral IAP repeat containing 5)
- CCN1 (cellular communication network factor 1)
- CCNA2 (cyclin A2)
- CCNF (cyclin F)
- CDC20 (cell division cycle 20)
- CDC6 (cell division cycle 6)
- CDK1 (cyclin dependent kinase 1)
- CENPA (centromere protein A)
- CENPN (centromere protein N)
- CEP55 (centrosomal protein 55)
- CKS1B (CDC28 protein kinase regulatory subunit 1B)
- DBF4 (DBF4-CDC7 kinase regulatory subunit)
- DLGAP5 (DLG associated protein 5)
- DNAJC9 (DnaJ heat shock protein family (Hsp40) member C9)
- DTL (denticleless E3 ubiquitin protein ligase adapter)
- DUSP6 (dual specificity phosphatase 6)
- ECI2 (enoyl-CoA delta isomerase 2)
- FABP7 (fatty acid binding protein 7)
- FOSL1 (FOS like 1, AP-1 transcription factor subunit)
- FOXM1 (forkhead box M1)
- GINS2 (GINS complex subunit 2)
- GOLM1 (golgi membrane protein 1)
- HHEX (hematopoietically expressed homeobox)
- HMGA2 (high mobility group AT-hook 2)
- KIF20A (kinesin family member 20A)
- MAP4K4 (mitogen-activated protein kinase kinase kinase kinase 4)
- NCAPG (non-SMC condensin I complex subunit G)
- NFIB (nuclear factor I B)
- NIBAN1 (niban apoptosis regulator 1)
- NT5E (5'-nucleotidase ecto)
- PDE4B (phosphodiesterase 4B)
- PHLDA1 (pleckstrin homology like domain family A member 1)
- PLAT (plasminogen activator, tissue type)
- PLK1 (polo like kinase 1)
- POLE2 (DNA polymerase epsilon 2, accessory subunit)
- PSAT1 (phosphoserine aminotransferase 1)
- PSIP1 (PC4 and SRSF1 interacting protein 1)
- PSRC1 (proline and serine rich coiled-coil 1)
- PTTG1 (PTTG1 regulator of sister chromatid separation, securin)
- RANBP1 (RAN binding protein 1)
- RRM2 (ribonucleotide reductase regulatory subunit M2)
- SLC20A1 (solute carrier family 20 member 1)
- SNRPB (small nuclear ribonucleoprotein polypeptides B and B1)
- SPATS2L (spermatogenesis associated serine rich 2 like)
- TACC3 (transforming acidic coiled-coil containing protein 3)
- TMEM158 (transmembrane protein 158)
- TOP2A (DNA topoisomerase II alpha)
- TPX2 (TPX2 microtubule nucleation factor)
- TSPAN4 (tetraspanin 4)
- TUBB (tubulin beta class I)
- TUBB3 (tubulin beta 3 class III)
- TUBB4B (tubulin beta 4B class IVb)
- TUBB6 (tubulin beta 6 class V)
- UBE2S (ubiquitin conjugating enzyme E2 S)
- WWTR1 (WW domain containing transcription regulator 1)
- ZWINT (ZW10 interacting kinetochore protein)
